# TAXOL

Organism: Homo sapiens
Source: PTMsigDB
Category: sites that change under a treatment, curated by PhosphoSitePlus

Proteins with sites that go up (7):
- BCL2 (BCL2 apoptosis regulator): S70 up; S87 up; PMID 10567572, 17190831, 9563469, 12101183, 9735392, 11988841
- CENPA (centromere protein A): S7 up; PMID 17276342, 19531483
- FADD (Fas associated via death domain): S194 up; PMID 15001534, 15906275, 16061179, 12954630, 20890306, 21978935
- P68431: S10 up
- RPS6KB1 (ribosomal protein S6 kinase B1): S447 up; T444 up; PMID 15208671, 12555062
- TP53 (tumor protein p53): S15 up; S46 up; PMID 11244509, 12860987, 23420876
- YAP1 (Yes1 associated transcriptional regulator): S289 up; T119 up; PMID 25605730, 24101154
